Organism: Homo sapiens
Source: Enrichr library RummaGEO DrugPerturbations 2025
Set type: genes differentially expressed after treatment with a drug or compound
Resource: https://rummageo.com/

Up-regulated or higher (191):
STAP2, ATL3, CDK18, LYN, METTL14, ABCG1, FBXO5, BPGM, UNC13D, SERPINB9, CNST, CCDC85B, CFLAR, MAOA, FBLN2, NEURL3, SCLT1, BCL11A, ANXA10, ETV7, C5orf22, NLRP3, SCTR, SPATS2L, NDUFAF4,
TRIM22, CD99L2, NT5C3A, ATG16L1, ELMO2, CUL1, GAL3ST3, CCSER2, SERPINB7, DHX58, MRPL17, KLHL1, MTMR1, BLZF1, ABAT, GBP5, ZNF496, FIBP, MASTL, SIDT1, GPR180, CXCL9, HIRA, UTP14A, ZNF622,
MELK, RXFP1, COX5A, KIF3C, CMTR1, LGMN, KCNMB1, L2HGDH, SLFN12, SLC41A1, RHBDD3, RAD51AP1, DCTN4, MAP3K13, CKB, BLTP3A, CSF3, COX10, ANKLE2, NFATC2, CDSN, BAALC, SLC7A8, FERRY3, PRSS22,
SEC14L2, DCP1A, NT5C2, ASIC1, RCAN2, DOP1A, TBC1D1, PSMA2, CKAP4, DNAI2, NPTN, C2orf66, UQCRC2, LYPD4, ZFYVE26, MYH7, CDC20B, TNPO3, KPTN, ATP6V1H, POLDIP3, STK17B, IL17RD, TUBB2B, ZNFX1,
CIB2, SLC25A37, LIN9, SERPINB6, BHLHE22, ZNF841, PLAAT3, CCT8, RNASE1, ANKMY2, CDCA5, ETFDH, COL5A3, STEAP1B, INTS13, EIF4E2, RASGEF1C, USP18, RBM43, WASL, FAM219A, BRIP1, PRKCSH, GPA33, NUDCD1,
ARHGEF19, PRMT7, DOK4, PLEKHA7, CD38, GBP4, ALAS1, HPCAL1, MACF1, DENND3, LSM11, NR5A2, PPP2R2A, NUB1, MSN, MYH6, CCDC77, CFB, IGF2BP3, CLSPN, TOR1B, BTBD10, PSME4, RBM19, UBA7,
ATF3, GHRHR, RNF31, TMEM106A, FAM78B, PML, SP140, TSKU, ALG11, LILRA3, SASS6, DUSP12, BAG1, AFAP1L2, RPS6KA2, SLFN12L, SFR1, PSMB9, TRPM7, TOMM5, SNX27, CAV3, TBC1D22B, BRCA2, NDUFA9,
DENND1A, C2CD3, MRPL40, USP37, ZCCHC9, LASP1, IFI16, DNAJC6, DDX52, WDFY1, HSH2D, GCH1, KCTD19, PSMD12, TNFRSF9, RIMS2

Down-regulated or lower (149):
ACAD11 ACKR4 ACSS1 ADRA2A APLP2 APRT ARL3 ARMC9 ARRDC2 ATP5MF ATP5MG BCS1L BRD3 BTBD3 C2orf81 CABYR CALM1 CASS4 CC2D2B CCDC112 CEP89 CERK CHD4 CHTF8 CLMB
CNNM1 COMMD7 COXFA4L2 CS CTSH CUL7 CXCL16 CXCR4 CYTH2 DACH1 DCUN1D4 DDX18 DEAF1 DIP2A DNAJC16 DNAJC4 DSG2 DTX1 EIF2S3 EIF3L EIF4B FMN2 FOXD4 FOXD4L3 GBX1
GPR31 H1-10 H3-3B HDAC2 HIRIP3 HMCN1 HOMER2 HSDL1 ICAM4 IL18RAP IMPDH1 INPPL1 JCHAIN KAT6B KCNH8 KIT L3MBTL3 LCAT LIMS1 LMBR1 LMF1 LOC102724560 LRFN3 MAF1 MAN2B1
MAPK8IP3 MEGF10 MOB3B MPZL2 MXD4 MYEOV MZF1 NAAA NCK1 NSD2 OAT PAK1IP1 PDE3B PFDN5 PHF20 PHLDA1 PNKD PRDX5 PTGS1 RAPGEF1 REPS2 RGS18 RHOA RHOXF2B RIC8A
RPL13A RPL14 RPL15 RPS6 RSKR RYK SAFB2 SAMD1 SAMD7 SEC14L1 SEC22C SF3B5 SH2D3C SIAH1 SLC12A4 SLC18A1 SLC1A4 SLC48A1 SMAD3 SMARCC1 SNRNP70 SS18 STEAP1 TBC1D14 TBC1D9B
TG TGFBR2 TKFC TM4SF5 TMEM107 TMSB4X TNFRSF10B TOMM40 TOMM6 TPD52L2 TRIM52 UBE2I UBL5 UNC45B USF2 VMO1 WDR47 WDR6 ZMYND15 ZNF398 ZNF436 ZNF746 ZNF768 ZNF777

Gene set: GSE239898,GSE239899 1 V 3 HILTONOL HUMAN
Study: GSE239898, GSE239899
